Organism: Rattus norvegicus
Source: Enrichr library TG GATES 2020
Set type: genes differentially expressed in rat or human cells and tissues after a compound
Resource: https://toxico.nibiohn.go.jp/english/

Genes (125):
- Pnn (pinin, desmosome associated protein)
- Mical2 (microtubule associated monooxygenase, calponin and LIM domain containing 2)
- Eri2 (ERI1 exoribonuclease family member 2)
- Masp2 (MBL associated serine protease 2)
- Cep250 (centrosomal protein 250)
- Grip2 (glutamate receptor interacting protein 2)
- LOC100912031 (uncharacterized LOC100912031)
- Adam11 (ADAM metallopeptidase domain 11)
- Plcxd2 (phosphatidylinositol-specific phospholipase C, X domain containing 2)
- Sorl1 (sortilin related receptor 1)
- Pnisr (PNN interacting serine and arginine rich protein)
- Nktr (natural killer cell triggering receptor)
- Fcrla (Fc receptor-like A)
- Srrm2 (serine/arginine repetitive matrix 2)
- Cdkl5 (cyclin-dependent kinase-like 5)
- Bcl2l15 (Bcl2-like 15)
- Pcf11 (PCF11 cleavage and polyadenylation factor subunit)
- Ralgapa1 (Ral GTPase activating protein catalytic subunit alpha 1)
- Acsm2 (acyl-CoA synthetase medium-chain family member 2)
- Nusap1 (nucleolar and spindle associated protein 1)
- Galc (galactosylceramidase)
- Prrc2c (proline-rich coiled-coil 2C)
- Eml2 (EMAP like 2)
- Kmt2a (lysine methyltransferase 2A)
- Foxm1 (forkhead box M1)
- Bcl6 (BCL6, transcription repressor)
- LOC102555400
- Gpnmb (glycoprotein nmb)
- Kmt2e (lysine methyltransferase 2E)
- Tirap (TIR domain containing adaptor protein)
- Herc1 (HECT and RLD domain containing E3 ubiquitin protein ligase family member 1)
- Utrn (utrophin)
- Tfcp2 (transcription factor CP2)
- Pard3 (par-3 family cell polarity regulator)
- Akr1b15 (aldo-keto reductase family 1 member B15)
- Kmt2c (lysine methyltransferase 2C)
- Fbxo45 (F-box protein 45)
- Cmc1 (C-x(9)-C motif containing 1)
- Rfx7 (regulatory factor X, 7)
- Cux1 (cut-like homeobox 1)
- Srek1 (splicing regulatory glutamic acid and lysine rich protein 1)
- Rbm5 (RNA binding motif protein 5)
- Frzb (frizzled-related protein)
- Plaat1 (phospholipase A and acyltransferase 1)
- Rbm39 (RNA binding motif protein 39)
- Palmd (palmdelphin)
- Zcchc7 (zinc finger CCHC-type containing 7)
- Racgap1 (Rac GTPase-activating protein 1)
- Dbp (D-box binding PAR bZIP transcription factor)
- Hmgcr (3-hydroxy-3-methylglutaryl-CoA reductase)
- Tnrc6b (trinucleotide repeat containing adaptor 6B)
- Kat6a (lysine acetyltransferase 6A)
- Spring1 (SREBF pathway regulator in golgi 1)
- Nol8 (nucleolar protein 8)
- Nudt1 (nudix hydrolase 1)
- Ogt (O-linked N-acetylglucosamine (GlcNAc) transferase)
- Sltm (SAFB-like, transcription modulator)
- Slc6a6 (solute carrier family 6 member 6)
- Rexo4 (RNA exonuclease 4)
- Zfp780b (zinc finger protein 780B)
- Amh (anti-Mullerian hormone)
- Helz2 (helicase with zinc finger 2)
- Hnrnpa2b1 (heterogeneous nuclear ribonucleoprotein A2/B1)
- Zfp451 (zinc finger protein 451)
- LOC100912093
- Rtp3 (receptor (chemosensory) transporter protein 3)
- Crem (cAMP responsive element modulator)
- Snap29 (synaptosome associated protein 29)
- Cep70 (centrosomal protein 70)
- Ttll7 (tubulin tyrosine ligase like 7)
- Ammecr1l (AMMECR1 like)
- Tead1 (TEA domain transcription factor 1)
- Sv2b (synaptic vesicle glycoprotein 2b)
- Arid2 (AT-rich interaction domain 2)
- LOC102553760 (zinc finger protein 59-like)
- Nrbp2 (nuclear receptor binding protein 2)
- Nfat5 (nuclear factor of activated T-cells 5)
- Gja3 (gap junction protein, alpha 3)
- Tstd1 (thiosulfate sulfurtransferase like domain containing 1)
- Aspm (assembly factor for spindle microtubules)
- Pxmp4 (peroxisomal membrane protein 4)
- Gria3 (glutamate ionotropic receptor AMPA type subunit 3)
- Ahctf1 (AT hook containing transcription factor 1)
- Dync2h1 (dynein cytoplasmic 2 heavy chain 1)
- Cdca5l1 (cell division cycle associated 5 like 1)
- Nufip2 (nuclear FMR1 interacting protein 2)
- Mdm4 (MDM4 regulator of p53)
- Sgk1 (serum/glucocorticoid regulated kinase 1)
- Onecut1 (one cut homeobox 1)
- Zfp143 (zinc finger protein 143)
- Atxn7l1 (ataxin 7-like 1)
- Gbgt1 (globoside alpha-1,3-N-acetylgalactosaminyltransferase 1 (FORS blood group))
- Klf12 (KLF transcription factor 12)
- Zbtb20 (zinc finger and BTB domain containing 20)
- Brwd3 (bromodomain and WD repeat domain containing 3)
- Dmxl1 (Dmx-like 1)
- Hycc2 (hyccin PI4KA lipid kinase complex subunit 2)
- Epb41 (erythrocyte membrane protein band 4.1)
- Senp2 (SUMO specific peptidase 2)
- Chd7 (chromodomain helicase DNA binding protein 7)
- Zbtb35 (zinc finger and BTB domain containing 35)
- Pabpn1 (poly(A) binding protein, nuclear 1)
- Nsd3 (nuclear receptor binding SET domain protein 3)
- Cyp11a1 (cytochrome P450, family 11, subfamily a, polypeptide 1)
- Adam10 (ADAM metallopeptidase domain 10)
- Rsbn1 (round spermatid basic protein 1)
- Espl1 (extra spindle pole bodies like 1, separase)
- Trak1 (trafficking kinesin protein 1)
- Nqo1 (NAD(P)H quinone dehydrogenase 1)
- Spag9 (sperm associated antigen 9)
- Onecut2 (one cut homeobox 2)
- Zfp654 (zinc finger protein 654)
- R3hdm2 (R3H domain containing 2)
- Nup210 (nucleoporin 210)
- Cyp4v3 (cytochrome P450, family 4, subfamily v, polypeptide 3)
- Cd93 (CD93 molecule)
- Zfp212 (Zinc finger protein 212)
- Ccnl2 (cyclin L2)
- Cd38 (CD38 molecule)
- Lmo7 (LIM domain 7)
- Rnf213 (ring finger protein 213)
- Med13 (mediator complex subunit 13)
- Chka (choline kinase alpha)
- Ninj2 (ninjurin 2)
- Vgll4 (vestigial-like family member 4)

Gene list: 24hr ranitidine
